RGFP966
Homo sapiens, Enrichr library Proteomics Drug Atlas 2023

Set type: proteins whose abundance changes after treatment with a compound
Resource: https://www.nature.com/articles/s41587-022-01539-0

Up-regulated or higher (147):
- GCH1 (GTP cyclohydrolase 1)
- HID1 (HID1 domain containing)
- ZBTB10 (zinc finger and BTB domain containing 10)
- NOVA2 (NOVA alternative splicing regulator 2)
- SQLE (squalene epoxidase)
- MAP1B (microtubule associated protein 1B)
- FZD3 (frizzled class receptor 3)
- ZNF516 (zinc finger protein 516)
- SEPTIN5 (septin 5)
- BAIAP3 (BAI1 associated protein 3)
- RCAN1 (regulator of calcineurin 1)
- RPP25 (ribonuclease P/MRP subunit p25)
- CLU (clusterin)
- BRD2 (bromodomain containing 2)
- SNTB1 (syntrophin beta 1)
- ELL2 (elongation factor for RNA polymerase II 2)
- PIK3AP1 (phosphoinositide-3-kinase adaptor protein 1)
- ZCCHC24 (zinc finger CCHC-type containing 24)
- CRYBG1 (crystallin beta-gamma domain containing 1)
- CXADR (CXADR cell adhesion molecule)
- ABAT (4-aminobutyrate aminotransferase)
- PDLIM3 (PDZ and LIM domain 3)
- FHL1 (four and a half LIM domains 1)
- PRAME (PRAME nuclear receptor transcriptional regulator)
- PXDN (peroxidasin)
- L1CAM (L1 cell adhesion molecule)
- IGSF3 (immunoglobulin superfamily member 3)
- CA8 (carbonic anhydrase 8 (inactive))
- SERPINE1 (serpin family E member 1)
- CEMIP2 (cell migration inducing hyaluronidase 2)
- ACSM3 (acyl-CoA synthetase medium chain family member 3)
- KCTD12 (potassium channel tetramerization domain containing 12)
- CEP55 (centrosomal protein 55)
- GLUL (glutamate-ammonia ligase)
- ARHGEF40 (Rho guanine nucleotide exchange factor 40)
- LRRC58 (leucine rich repeat containing 58)
- IER5 (immediate early response 5)
- EFNB2 (ephrin B2)
- GAS2L3 (growth arrest specific 2 like 3)
- VWA5B2 (von Willebrand factor A domain containing 5B2)
- RWDD2A (RWD domain containing 2A)
- NEBL (nebulette)
- IQGAP2 (IQ motif containing GTPase activating protein 2)
- CCN3 (cellular communication network factor 3)
- PLOD2 (procollagen-lysine,2-oxoglutarate 5-dioxygenase 2)
- MICB (MHC class I polypeptide-related sequence B)
- TMEM98 (transmembrane protein 98)
- SCD5 (stearoyl-CoA desaturase 5)
- HLA-F (major histocompatibility complex, class I, F)
- UGT8 (UDP glycosyltransferase 8)
- CSRP2 (cysteine and glycine rich protein 2)
- MRC2 (mannose receptor C-type 2)
- SEMA3C (semaphorin 3C)
- LOXL2 (lysyl oxidase like 2)
- CCDC170 (coiled-coil domain containing 170)
- ZFAND5 (zinc finger AN1-type containing 5)
- PTPRU (protein tyrosine phosphatase receptor type U)
- PPM1L (protein phosphatase, Mg2+/Mn2+ dependent 1L)
- SLC1A1 (solute carrier family 1 member 1)
- MAP2 (microtubule associated protein 2)
- CAMK4 (calcium/calmodulin dependent protein kinase IV)
- CRYM (crystallin mu)
- CYP1A1 (cytochrome P450 family 1 subfamily A member 1)
- CACNB3 (calcium voltage-gated channel auxiliary subunit beta 3)
- CSPG4 (chondroitin sulfate proteoglycan 4)
- ROR1 (ROR family WNT receptor 1)
- MLLT3 (MLLT3 super elongation complex subunit)
- PEG10 (paternally expressed 10)
- LMCD1 (LIM and cysteine rich domains 1)
- OTUB2 (OTU deubiquitinase, ubiquitin aldehyde binding 2)
- PDE5A (phosphodiesterase 5A)
- SHFL (shiftless antiviral inhibitor of ribosomal frameshifting)
- ITGA7 (integrin subunit alpha 7)
- ASIC1 (acid sensing ion channel subunit 1)
- SYT7 (synaptotagmin 7)
- FSD1 (fibronectin type III and SPRY domain containing 1)
- STX1A (syntaxin 1A)
- CRLF1 (cytokine receptor like factor 1)
- JCAD (junctional cadherin 5 associated)
- SEPTIN3 (septin 3)
- KIF13B (kinesin family member 13B)
- PGM2L1 (phosphoglucomutase 2 like 1)
- NOS1AP (nitric oxide synthase 1 adaptor protein)
- CA2 (carbonic anhydrase 2)
- LTBP1 (latent transforming growth factor beta binding protein 1)
- STXBP1 (syntaxin binding protein 1)
- HERC5 (HECT and RLD domain containing E3 ubiquitin protein ligase 5)
- MCAM (melanoma cell adhesion molecule)
- TGM2 (transglutaminase 2)
- TMOD2 (tropomodulin 2)
- JUN (Jun proto-oncogene, AP-1 transcription factor subunit)
- CTIF (cap binding complex dependent translation initiation factor)
- PLCD1 (phospholipase C delta 1)
- C2CD4C (C2 calcium dependent domain containing 4C)
- RASSF2 (Ras association domain family member 2)
- TNS4 (tensin 4)
- RBM47 (RNA binding motif protein 47)
- GLI2 (GLI family zinc finger 2)
- TSPAN33 (tetraspanin 33)
- AREG (amphiregulin)
- GLDC (glycine decarboxylase)
- RASGRP2 (RAS guanyl releasing protein 2)
- MAN1A1 (mannosidase alpha class 1A member 1)
- SORBS1 (sorbin and SH3 domain containing 1)
- GRB14 (growth factor receptor bound protein 14)
- PSMB9 (proteasome 20S subunit beta 9)
- TUBB4A (tubulin beta 4A class IVa)
- DEPDC7 (DEP domain containing 7)
- PCDH1 (protocadherin 1)
- ARFGEF3 (ARFGEF family member 3)
- MT1X (metallothionein 1X)
- LMO7 (LIM domain 7)
- MT2A (metallothionein 2A)
- DPYD (dihydropyrimidine dehydrogenase)
- TBC1D1 (TBC1 domain family member 1)
- PRSS23 (serine protease 23)
- DHRS2 (dehydrogenase/reductase 2)
- RUNX2 (RUNX family transcription factor 2)
- DNAJC6 (DnaJ heat shock protein family (Hsp40) member C6)
- EPHB2 (EPH receptor B2)
- HLA-E (major histocompatibility complex, class I, E)
- HMGCR (3-hydroxy-3-methylglutaryl-CoA reductase)
- STARD5 (StAR related lipid transfer domain containing 5)
- DPP4 (dipeptidyl peptidase 4)
- PALM3 (paralemmin 3)
- GFPT2 (glutamine--fructose-6-phosphate transaminase 2)
- ENTPD2 (ectonucleoside triphosphate diphosphohydrolase 2)
- ABLIM2 (actin binding LIM protein family member 2)
- TPPP (tubulin polymerization promoting protein)
- GSDME (gasdermin E)
- SLC2A3 (solute carrier family 2 member 3)
- CYP4F22 (cytochrome P450 family 4 subfamily F member 22)
- RAB31 (RAB31, member RAS oncogene family)
- PLEKHA7 (pleckstrin homology domain containing A7)
- CRABP2 (cellular retinoic acid binding protein 2)
- ARHGEF28 (Rho guanine nucleotide exchange factor 28)
- UBE2L6 (ubiquitin conjugating enzyme E2 L6)
- LANCL3 (LanC like family member 3)
- COBL (cordon-bleu WH2 repeat protein)
- RAB6B (RAB6B, member RAS oncogene family)
- CORO1A (coronin 1A)
- ARG2 (arginase 2)
- TLE1 (TLE family member 1, transcriptional corepressor)
- CDK18 (cyclin dependent kinase 18)
- SERPINB9 (serpin family B member 9)
- HPCAL4 (hippocalcin like 4)
- EPPK1 (epiplakin 1)

Down-regulated or lower (143):
ANO1, INO80D, KEAP1, ZCCHC3, RBM23, SRF, NFKBIA, UBTF, FAM171A1, AXL, AJUBA, MAZ, GAS6, NAB2, ZMYND11, TPGS1, TRIM16, HS3ST1, KMT5A, EPC1, NTSR1, CTDSP1, WIZ, ATXN7, SLC38A1,
RCHY1, RAB40C, TMEM41A, ALDH3B1, STC2, PPIP5K2, DHRS3, MNT, KAT6B, BCL2L13, BCL9L, XRCC5, ZC3H12A, TRAIP, MEPCE, TRIAP1, SAXO6, PHF19, TRIP6, IFITM3, PATZ1, ELFN2, MBD3, DRC4, KANSL2,
ADGRF1, SET, INPP5E, PLEKHN1, ZNF165, IRS1, SELENOW, FAIM, SERPINB8, KCNN4, DESI1, MAP3K11, ARID2, PCGF3, OPA3, U2AF2, CIRSR, WNT16, JADE2, SERPINH1, NIPA2, ANKRD39, CDX2, ADAT2, PLEC,
TEPSIN, CRBN, BPTF, CREBZF, PLD6, TTF2, RTEL1, ATP9A, SPAG7, USP30, LRRC41, PBRM1, NKAP, SLC2A4RG, TRIM14, TNFRSF10A, AZGP1, ZSWIM8, CRAMP1, HOXB4, ARHGAP23, PDE4B, HOXB8, STX4, RCC1L,
RBM4B, RFFL, ZIC5, RGL2, SLC38A5, ATN1, ZNF646, TEX15, BAG1, ZNF276, RBM5, SESN2, NRIP1, KDM6A, SLC25A33, IFRD2, CDC42EP3, ZNF672, GHITM, FBXO6, TNFRSF6B, PSMB10, NCBP2AS2, ADGRG6, DCAF15,
ZBTB2, TPD52L2, TOR3A, PDE3B, SIVA1, HEXA, SENP6, SLC7A11, C1D, TOR4A, ZDHHC12, TCEAL4, ZBTB38, NFATC2IP, ELFN1, BRD7, NAGPA, ZNF777
